Organism: Homo sapiens
Source: Enrichr library LINCS L1000 Chem Pert
Set type: genes differentially expressed after treatment with a drug or compound
Resource: https://clue.io/

Up-regulated or higher (136):
CAPN9, ABR, GOLGA1, ISOC1, EDA, CIB2, EPS8L1, ATF1, HSPH1, SKIC8, ART1, GLUL, BAP1, GYPA, FAM53C, ZNF862, BHMT2, NR2E3, TAF7L, EDNRA, AAK1, ATAD2, DNASE1L3, CAT, FBXO24,
FAM90A1, EDEM3, CCNA1, CHRNA2, ZNF91, AMDHD2, PVR, CXCL10, STUM, IGHM, CA12, CD8B, C6orf120, DDX19A, DLG2, AURKA, ASGR2, GNAS, AHCYL2, COPS8, GULP1, ZNF83, DICER1, RNF34, CREG1,
ELK1, CDKN2A, FOXC2, SLC75A1, CASKIN2, CFH, NR0B1, GNG10, DMAC2, ARFRP1, DUSP22, BBIP1, CDS2, ZNF821, SDHAF3, C1QA, PRKCQ, ARHGAP35, VCAM1, CTBP2, NAXD, CD33, BABAM2, CCND2, ENOSF1,
CCDC144A, RRAGA, EXOC7, CA14, DNTTIP2, C10orf95, PLS1, RIPOR1, CHN1, GADD45A, ANKRA2, C14orf93, ADH5, TEDC2, ARHGAP28, APOE, DTL, CCL18, ELAVL4, DDB2, CPNE6, AKR1C2, FRS2, BIRC2, PTK2B,
PXMP2, RETREG2, ATXN2L, MAP3K4, DKK3, EN1, CACYBP, MTERF3, CYP2U1, GNB1, ABCD1, SMC1A, POU3F2, ALDH7A1, ARL4C, GHR, CTNNA1, PRPF4, NR0B2, CACNA1F, DSG2, EIF2D, ERBB3, AKAP9, FYN,
GTF2H3, CARMIL1, GRTP1, MELK, CMA1, DNAH3, LINC00472, NUDCD3, MIF, CCT6A, FBXL14

Down-regulated or lower (103):
AASDHPPT, ABHD6, ACKR1, ACTR2, ADAMTS8, ALMS1, ALX3, ARHGAP25, ARID4B, ARL6IP4, ASMT, ASPN, ATG12, ATP6V0C, AVPI1, BICD2, BOP1, CAD, CALML3, CAMSAP1, CAPNS1, CBS, CCDC88A, CD209, CD40,
CDH19, CEP57, CEP76, CHAT, COA1, CPA4, CROCC, CSNK2A1, CSPG5, CTRL, DAXX, DCAF8, DCTN3, DDX18, DDX3X, DMAC2L, DOCK6, DPYSL4, DUSP4, EDA, EFCAB14, EPO, FAM13A, FAM171A1, FAM50A,
FGA, FRMPD4, GABRR2, GATA3, GBX1, GM2A, GNG13, GPR137, GRM5, HMG20B, HTR2C, HTR3A, HUS1, IFNA14, ITGA5, ITGA6, JMJD6, KBTBD2, KRT12, MAPKAPK2, MBNL1, METRN, MLNR, MOG, MYO1F,
NCK2, NPAS2, NPRL3, NRAS, NUS1P3, OXA1L, P2RY13, PCM1, RAB21, RBMS1, RECK, RFX5, RNMT, RPIA, SCRN1, SINHCAF, SMNDC1, SOX11, ST7, TAF6, TMEM97, TRMT5, TSPAN6, TUBB6, UBE3C,
WNT6, XBP1, ZNF768

Set: CPC006 U937 6H-trichostatin a-10.0
